Organism: Homo sapiens
Source: Enrichr library RNAseq Automatic GEO Signatures Human
Set type: genes differentially expressed between conditions of a GEO RNA-seq study

Up-regulated or higher (250):
ABLIM3 ACO1 ADAM19 ADAMTS12 ADARB1 AFAP1L2 AFF3 AHNAK ALCAM ALPK2 AMIGO2 AMPD3 ANKRD13A ANPEP ANXA8L1 AOX1 APBB2 APOL1 ARHGAP23 ARHGAP31 ARL2-SNX15 ARMCX3 ARMCX6 ATOX1 AXL
BCL2A1 BIRC3 BIVM BMAL2 C1QTNF1 C3 CA8 CAVIN1 CCBE1 CCDC9B CCL2 CCN1 CCN2 CCN4 CCND1 CD44 CDCP1 CDH4 CDK14 CEP170 CES3 CGB8 CHST11 CLGN CLMP
CLSTN2 CLTCL1 CNRIP1 COL1A1 COL4A1 COL4A2 COL5A1 COL6A1 COL6A2 CORO2B COXFA4L3 CRISPLD2 CSMD3 CXCL1 CXCL8 CYTH1 DCBLD1 DCBLD2 DCDC2 DMBT1 DNMBP DRAM1 DSE EFNB2 ELK3
EPHB2 ETS1 EVI2B FAM111A FARP1 FBLN1 FHL2 FHOD3 FLG FOSL1 FRMD4A FRMD6 FSTL1 FTSJ1 FUT8 G3BP1 GALNT10 GBP3 GLIPR1 GLS GPAM GPR176 GSPT2 H3-3B HAS3
HMGA2 IGFBP7 IGFL2 IGFN1 IL11 IL6 INPP4B INSIG1 INSYN2B IPO5 IRAK2 ITGA2 ITGA3 ITGA5 ITGB3 ITGBL1 JPT2 JUN KCNH1 KCNMA1 KCNQ3 KCTD12 KIAA1549L KLF7 KRTAP2-3
LAMA4 LAMC2 LHFPL6 LIMA1 LRP1 LTBP2 LTBP3 MAGEA6 MAN1A1 MAN2B1 MARCHF4 MCL1 MDGA1 MEAK7 MECOM MFGE8 MOXD1 MT2A MYBL1 MYH9 NAA16 NAV2 NAV3 NDST1 NEXN
NFE2L3 NHS NNT NPTX1 NRG1 NT5E NTRK3 NUAK1 OTUB2 OXCT1 PADI3 PAM PCLO PDLIM7 PEA15 PEAR1 PHLDA1 PID1 PIK3CD PKIA PLAU PLEK2 PLEKHA2 PLEKHG4 PLK2
PMEPA1 PODXL POGLUT2 PORCN PRTFDC1 PTPN14 PTPRE RAB3B RAI14 RASA3 RASGRF2 RASSF10 RIGI RNF182 RP11-651P23.4 RRAD RUNX1 RUNX2 SAMD4A SERPINE1 SFMBT2 SH2B3 SH3KBP1 SHB SLC16A2
SLC16A3 SLC26A2 SLC6A15 SLC9A7 SLIT3 SMAD3 SMN2 SMS SMTN SMURF2 SNAI2 SOCS3 SORCS2 SPDL1 SPINT2 SPOCD1 SPOCK1 STC2 STK26 STRA6 SUSD2 SYNE1 SYNJ2 TANC2 TCEAL8
TENM2 TGFB2 TGM2 TIMP2 TINAGL1 TIPARP TLN2 TNC TNFAIP3 TNIP1 TPM1 TRIO TSPAN5 TSPYL5 VDR VMP1 WNT5A ZC4H2 ZFP36L1 ZMIZ1 ZNF185 ZNF22 ZNF518B ZNF548 ZNF780B

Down-regulated or lower (250):
ABCA2, ABCB6, ABCG2, ABLIM1, ADAMTS9, ADGRG2, AGPAT2, AGR2, AKR1B10, AKR1B15, AKR1C1, AKR1C2, AKR1C3, AL135787.1, ALDH1L2, ALDH3A1, ANO3, ANXA13, AOPEP, AP1S3, AQP3, AREG, ASS1, ATP1B1, ATP5F1B,
AVPI1, B4GALT4, BAG1, BCHE, BMP2, BMP5, C11orf86, C1orf116, C1orf21, C1QTNF6, C1R, C1S, CA12, CA2, CACNA1D, CASTOR3P, CCN5, CCND3, CD46, CD55, CDC25B, CDH1, CEACAM6, CELSR3, CFH,
CH507-42P11.8, CHL1, CHP1, CLDN2, CLU, COL4A3, COL4A4, COL4A6, CPLX2, CSGALNACT1, CTSD, CTSL, CUX1, CYC1, CYP1B1, CYP26B1, CYP2S1, CYP4F11, CYP4F3, DAPK1, DDC, DENND3, DERL1, DIPK1B, DIRAS3,
DKK1, DMTN, DOK4, DUSP5, ELF3, EPAS1, EPB41L1, ERRFI1, F5, FA2H, FAM167A, FGA, FGB, FGG, FGL1, FILIP1, FOXC1, FST, FSTL4, FXYD2, GDF15, GJA1, GLDC, GLP2R, GLRX,
GNG11, GOT1, GPR37, GPRIN3, GPX2, GPX4, GRAMD1B, GSR, GSTP1, GTF2IP4, HAS2, HGD, HMOX1, HNF1A, HNF4A, HR, HSPB1, HYAL1, IDH1, IGFBP2, IGFBP3, IL1R1, INHBB, INSL4, ITPRIP,
JUP, KCNJ16, KLF4, KRT18, KRT8, KRT81, KRT87P, LACTB2, LAPTM4B, LGSN, LLGL2, LMO7, LPCAT1, LRRK2, MAFK, MAP7, MAPK4, MEGF9, MFSD12, MGLL, MTUS1, MUC13, MUC5AC, MUC5B, MYO15B,
MYRF, NBEAL2, NCAM1, NID2, NOTCH3, NPR3, NPY1R, NR4A1, NRCAM, NTS, OAS1, OR51E1, OSGIN1, PABPC1, PARD3, PAX7, PBK, PC, PCK2, PCSK9, PDE3A, PDK4, PDLIM5, PECR, PEG10,
PGD, PLA2G4A, PLXND1, PMP22, POF1B, PON2, PON3, POR, PPARGC1A, PPFIBP2, PRR15, PTGR1, PTK2B, PTP4A1, PTPRD, RAB31, RAP1GAP, RHOB, RHOV, RNF19A, RNF43, RP11-432B6.3, RPL30, RTN4RL2, S100A4,
S100P, SACK1A, SACK1H, SAMD11, SCARA3, SCARA5, SCD, SELENBP1, SERPINB1, SGK1, SH3TC1, SLC23A1, SLC23A2, SLC45A4, SLC51B, SLC7A2, SLC7A7, SLFN11, SNORC, SPDEF, SPP1, SPX, SREBF1, SRXN1, STOM,
SYNPO2, SYT1, SYT12, TBC1D2, TBC1D31, TENM3, TESC, TFPI2, THEM6, TJP3, TM4SF1, TM4SF20, TMEM184A, TOB1, TRIM29, TRIM31, UBXN10, UGT1A1, UGT1A6, UGT1A9, UNC13D, USH1C, VCAN, VGLL3, VTN

Gene list: Thymidylate Synthase Phenotypes Epithelial-To-Mesenchymal GSE148589 1
Study: GSE148589
